Organism: Homo sapiens
Source: Enrichr library LINCS L1000 Chem Pert
Set type: genes differentially expressed after treatment with a drug or compound
Resource: https://clue.io/

Up-regulated or higher (147):
- AASS (aminoadipate-semialdehyde synthase)
- ABR (ABR activator of RhoGEF and GTPase)
- ADH5 (alcohol dehydrogenase 5 (class III), chi polypeptide)
- AGBL5 (AGBL carboxypeptidase 5)
- AK2 (adenylate kinase 2)
- AKAP8L (A-kinase anchoring protein 8 like)
- ALDOB (aldolase, fructose-bisphosphate B)
- AMT (aminomethyltransferase)
- AMZ2 (archaelysin family metallopeptidase 2)
- ANKRA2 (ankyrin repeat family A member 2)
- AP2S1 (adaptor related protein complex 2 subunit sigma 1)
- APBA1 (amyloid beta precursor protein binding family A member 1)
- APEH (acylaminoacyl-peptide hydrolase)
- APOBEC3G (apolipoprotein B mRNA editing enzyme catalytic subunit 3G)
- APOE (apolipoprotein E)
- ARG2 (arginase 2)
- ARHGAP22 (Rho GTPase activating protein 22)
- ARHGAP28 (Rho GTPase activating protein 28)
- ARIH1 (ariadne RBR E3 ubiquitin protein ligase 1)
- ASRGL1 (asparaginase and isoaspartyl peptidase 1)
- ATP6V1E1 (ATPase H+ transporting V1 subunit E1)
- ATRAID (all-trans retinoic acid induced differentiation factor)
- AURKA (aurora kinase A)
- BABAM2 (BRISC and BRCA1 A complex member 2)
- BATF (basic leucine zipper ATF-like transcription factor)
- BID (BH3 interacting domain death agonist)
- BMAL1 (basic helix-loop-helix ARNT like 1)
- BMP10 (bone morphogenetic protein 10)
- BSPRY (B-box and SPRY domain containing)
- BTD (biotinidase)
- C1orf35 (chromosome 1 open reading frame 35)
- C1QB (complement C1q B chain)
- C21orf91 (chromosome 21 open reading frame 91)
- C2CD2L (C2CD2 like)
- C5 (complement C5)
- CA12 (carbonic anhydrase 12)
- CALCRL (calcitonin receptor like receptor)
- CALM3 (calmodulin 3)
- CAND1 (cullin associated and neddylation dissociated 1)
- CAPN11 (calpain 11)
- CAPRIN1 (cell cycle associated protein 1)
- CCL25 (C-C motif chemokine ligand 25)
- CCR3 (C-C motif chemokine receptor 3)
- CCT6A (chaperonin containing TCP1 subunit 6A)
- CDH3 (cadherin 3)
- CDHR1 (cadherin related family member 1)
- CDK10 (cyclin dependent kinase 10)
- CFH (complement factor H)
- CLDN7 (claudin 7)
- CLN5 (CLN5 lysosomal BMP synthase)
- CNGB3 (cyclic nucleotide gated channel subunit beta 3)
- CNIH3 (cornichon family AMPA receptor auxiliary protein 3)
- COL11A2 (collagen type XI alpha 2 chain)
- COPS7A (COP9 signalosome subunit 7A)
- COPZ2 (coat protein complex I subunit zeta 2)
- CORO1A (coronin 1A)
- CPN2 (carboxypeptidase N subunit 2)
- CREBL2 (cAMP responsive element binding protein like 2)
- CSF3R (colony stimulating factor 3 receptor)
- CXCL10 (C-X-C motif chemokine ligand 10)
- CYP2D6 (cytochrome P450 family 2 subfamily D member 6 (gene/pseudogene))
- CYP46A1 (cytochrome P450 family 46 subfamily A member 1)
- CYP51A1 (cytochrome P450 family 51 subfamily A member 1)
- DCLK1 (doublecortin like kinase 1)
- DDAH2 (DDAH family member 2, ADMA-independent)
- DEFB1 (defensin beta 1)
- DGCR11 (DiGeorge syndrome critical region gene 11)
- DICER1 (dicer 1, ribonuclease III)
- DMWD (DM1 locus, WD repeat containing)
- DNAH9 (dynein axonemal heavy chain 9)
- DOCK6 (dedicator of cytokinesis 6)
- DPM2 (dolichyl-phosphate mannosyltransferase subunit 2, regulatory)
- DSG2 (desmoglein 2)
- DTL (denticleless E3 ubiquitin protein ligase adapter)
- DVL1 (dishevelled segment polarity protein 1)
- ECEL1 (endothelin converting enzyme like 1)
- ELP3 (elongator acetyltransferase complex subunit 3)
- EPOR (erythropoietin receptor)
- ERG (ETS transcription factor ERG)
- ERLIN1 (ER lipid raft associated 1)
- ESR1 (estrogen receptor 1)
- EZH1 (enhancer of zeste 1 polycomb repressive complex 2 subunit)
- FAM13B (family with sequence similarity 13 member B)
- FAM168B (family with sequence similarity 168 member B)
- FAM186A (family with sequence similarity 186 member A)
- FBXL12 (F-box and leucine rich repeat protein 12)
- FBXO9 (F-box protein 9)
- FCGR2A (Fc gamma receptor IIa)
- FN1 (fibronectin 1)
- FNBP1 (formin binding protein 1)
- GBP2 (guanylate binding protein 2)
- GLO1 (glyoxalase I)
- GLRX3 (glutaredoxin 3)
- GYS1 (glycogen synthase 1)
- H3C11 (H3 clustered histone 11)
- HBB (hemoglobin subunit beta)
- HIGD1B (HIG1 hypoxia inducible domain family member 1B)
- HIGD2A (HIG1 hypoxia inducible domain family member 2A)
- HK2 (hexokinase 2)
- HNF4G (hepatocyte nuclear factor 4 gamma)
- HOMER2 (homer scaffold protein 2)
- HSP90B1 (heat shock protein 90 beta family member 1)
- HSPH1 (heat shock protein family H (Hsp110) member 1)
- IFNA2 (interferon alpha 2)
- IGHM (immunoglobulin heavy constant mu)
- INVS (inversin)
- KIAA0319 (KIAA0319)
- KIF5C (kinesin family member 5C)
- KXD1 (KxDL motif containing 1)
- MAN2B1 (mannosidase alpha class 2B member 1)
- MELK (maternal embryonic leucine zipper kinase)
- MIS18A (MIS18 kinetochore protein A)
- MPC2 (mitochondrial pyruvate carrier 2)
- MPIG6B (megakaryocyte and platelet inhibitory receptor G6b)
- MVB12B (multivesicular body subunit 12B)
- NAXD (NAD(P)HX dehydratase)
- NQO2 (N-ribosyldihydronicotinamide:quinone dehydrogenase 2)
- NREP (neuronal regeneration related protein)
- NRP2 (neuropilin 2)
- NSDHL (NAD(P) dependent 3-beta-hydroxysteroid dehydrogenase NSDHL)
- PAX8 (paired box 8)
- PHGDH (phosphoglycerate dehydrogenase)
- PIP4K2C (phosphatidylinositol-5-phosphate 4-kinase type 2 gamma)
- PKP3 (plakophilin 3)
- POLG2 (DNA polymerase gamma 2, accessory subunit)
- PPP1R7 (protein phosphatase 1 regulatory subunit 7)
- PPP6C (protein phosphatase 6 catalytic subunit)
- PTK2B (protein tyrosine kinase 2 beta)
- RECK (reversion inducing cysteine rich protein with kazal motifs)
- REG1CP (regenerating family member 1 gamma, pseudogene)
- RFC2 (replication factor C subunit 2)
- RITA1 (RBPJ interacting and tubulin associated 1)
- RNF34 (ring finger protein 34)
- SLC14A2 (solute carrier family 14 member 2)
- SLC30A10 (solute carrier family 30 member 10)
- SMC1A (structural maintenance of chromosomes 1A)
- SORBS3 (sorbin and SH3 domain containing 3)
- SPAG4 (sperm associated antigen 4)
- SPATA6 (spermatogenesis associated 6)
- SPPL2B (signal peptide peptidase like 2B)
- SYNGR3 (synaptogyrin 3)
- TRIM13 (tripartite motif containing 13)
- UBE2C (ubiquitin conjugating enzyme E2 C)
- UBE3B (ubiquitin protein ligase E3B)
- UBQLN2 (ubiquilin 2)
- VWA7 (von Willebrand factor A domain containing 7)
- ZC2HC1C (zinc finger C2HC-type containing 1C)

Down-regulated or lower (75):
ABCE1, ACOT7, AFF1, ALDOA, APOOL, APRT, ARPC3, ASAP3, ATP2A3, BLTP2, CAPRIN2, CCDC181, CD7, CD80, CLEC1B, CMPK1, CNTNAP1, COBLL1, COMT, COPE, CORO7, CPE, CPEB1, CTNNA1, CXCL12,
DCAF8, DGKA, DNAJB1, DPP6, DSP, EFCAB14, ELK4, ENPP4, EP300, EPB41L2, EVC, EXTL3, EYA2, GABRE, GATA3, ICAM3, IFT81, INPP1, KBTBD11, LHX1, MRPL19, MTERF3, NALF2, NCK2, NEU2,
NOS2, NRAS, NRF1, NRG1, NRP1, NRSN2, OLFML2B, OPRM1, PFKL, PRKACA, PRPF18, PSMB10, PTK2, RENBP, RPP38, RTN2, SHC1, SLC35B1, SMNDC1, TCAF1, TP53BP2, UBE3C, ULK2, XBP1, ZNF839

Gene list: CPC006 PL21 6H-chemistry 2804-10.0
